Organism: Homo sapiens
Source: Enrichr library Sciplex Drug Perturbation Signatures 2025
Set type: genes differentially expressed after treatment with a drug or compound
Resource: https://jaspar.elixir.no/

Up-regulated or higher (500):
CHD7, AUTS2, ATP5F1C, ANLN, APBB2, SNRPB, RPS29, SCMH1, DTNA, SCAMP3, PRR14L, BIRC6, ST8SIA4, GLG1, RPL7A, RAP1GDS1, PLXND1, BCAR3, SLC7A2, CTNNA1, DPP8, TXNRD2, PARN, HDGF, SOS2,
CATSPERB, FBXO34, CTSD, LRRFIP1, DAD1, CEP152, XRN2, PXDN, ARF1, VPS72, NHERF1, LARP1B, CLASP2, STC1, ZNF43, TBX2, TEX10, YLPM1, ARTN, SFPQ, STRN3, FUBP3, CELF1, BABAM2, SLC35D4,
AGPAT3, REEP3, SPCS3, PBX1, CEACAM6, MAP2K2, PTPRS, SH3RF1, RAB11FIP3, GPHN, SERINC5, KRT8, PGR, PCYOX1, SLC9A2, MECOM, CST3, TMEM64, ZC3H4, TAX1BP1, PKIB, CFAP97D1, RPS18, JPT1, PLCB1,
RPS16, USP8, KTN1, ENAH, CDC27, DPEP2, EEF2, AGTPBP1, FAM120C, POGZ, RHPN2, SLC38A10, MAST4, CLTC, ST7L, RRBP1, LRRC58, RBM3, CLEC16A, TPD52L1, ANAPC16, CTBP2, NAA50, H3C4, EXOC2,
MCC, MRPS15, STYX, RHOA, DNAJC5, ITM2C, WDR43, PDCD6IP, NT5C2, PTMS, SEPTIN6, HMGN1, CTNND2, MYH9, POTEF, SURF4, AP1G1, PACS2, LGALS3, CSDE1, CCDC88C, FNDC3B, ARL3, ARNT2, LMF1,
ESR1, FBXW7, MAP4K3, PPIP5K2, ABHD12, PANK3, FAF2, ANKRD27, ADISSP, PTPRA, RPL29, REEP5, CBFA2T2, EEF1A2, KDM6A, DGKZ, TTC17, VRK2, RPL18, FAF1, DNTTIP1, DCAF5, RANBP9, METRNL, BICD1,
LRP1B, ARHGAP10, PIP5K1A, EPS15L1, MDM4, HUWE1, SLC39A11, MYT1, PHYKPL, PRPF6, PLEKHB2, CEP15, NLN, ZMYM4, DNPEP, NRF1, NRG3, SOD2, GSTM3, DNAAF9, FOXP1, SPSB1, EHMT1, BRI3BP, RPS8,
NELFCD, OSBPL9, COPG1, FUT8, H2AZ2, RNASE1, SDK1, CD9, CNOT1, LZIC, CAPRIN1, SSBP3, VKORC1L1, KRT18, RAD23B, PUS7, ATRX, SMG1, LLGL2, TSTD1, EXT1, URI1, LMBR1, PPP1R13B, MYCBP2,
XPO6, EIF4G1, TCF25, NSD1, SYNJ2, KIF13A, RPL39, MARK3, ENOX2, SULT2B1, FLII, PLXDC2, ITGA2, ITSN1, VSIG10, ZFR, SMARCC1, TOM1L2, NAV1, CLN8, MCCC2, MAPK1, ERGIC1, SARAF, COP1,
BSG, CHDH, RPLP0, PRDX1, EIF3A, SCAF11, MAX, EVI5, LARGE1, MACF1, SPPL2A, NIPBL, CDYL, CAMK2N1, PATJ, CCNB1IP1, KDELR1, ABL2, AFG2A, ZFP64, GPX4, PIKFYVE, PPM1G, RNF103-CHMP3, ARID2,
TAGLN2, PARD3, XIAP, PAPOLA, EIF2A, RICTOR, ABHD2, TP53, SFTPA2, VTI1A, NECAB1, UBE2Z, ZNRF1, RPL35, RPLP1, USP37, NIPSNAP1, ASXL2, GNPNAT1, ZFHX3, RPL7L1, R3HCC1L, TIAM2, ZMYM5, RPS15,
RPS27A, GTF2H1, HADHB, JTB, TAF7, ATRN, VAMP8, GSPT1, TMEM87B, OPHN1, RNASE12, SLC24A1, SFXN2, NAA25, DHTKD1, ARHGDIA, DSTYK, FKBP4, DIP2A, SNX13, LY6E, CD81, AHI1, MLXIP, TBC1D5,
GATA3, RPL5, MALRD1, SLC25A1, HNRNPK, SHISA9, PPM1B, RAD51B, GOLGB1, PHKG2, UBE2H, PFN1, SIPA1L1, CLINT1, HECTD4, WDR45B, GNAS, SYNGR2, SLC37A1, APLP2, ADNP2, ORAI1, GTF2F2, GDNF, ARIH1,
MAP3K7, FRMD5, RPAP2, STK24, FGF13, RPL3, OPA3, ACAP2, ZMYM2, MYO5C, LYRM2, TMSB10, NONO, NPEPPS, BCAS1, NSMCE2, AEBP2, TM7SF2, RPS2, TDG, MLPH, ABI2, ETFA, ATP9A, ABCA3,
NRP1, FAM174B, GMDS, SMAP1, SLC7A5, RPS27, ATG7, GAPDH, CAPZB, ATP8B2, PAK4, DNAJC22, CALR, TLE5, ATP5F1B, PMPCA, CALCR, ZNF609, PRKCH, SLC30A9, LAMP1, ITPK1, PREX1, GPC6, CEP290,
EHBP1, GDE1, DOCK1, KRT19, ITGB5, NFX1, ACBD3, SETD3, NRCAM, KLHL36, MYO5A, SLC35F5, DCAF6, RPL30, PTPN13, PRKCE, CHD8, GSE1, POLR2A, SAMD12, UQCRH, EIF3M, RNF130, KIAA1191, BLTP1,
SPIDR, NKTR, NBEAL1, COA1, RDX, MYO1B, FAM234A, PI4KA, ADD1, SGPP1, PHGDH, GRINA, GNB1, MPG, SERP1, DHX32, TOX4, TOGARAM1, XBP1, MYOF, UST, SLC9A7, LARP4B, MYO9A, PHACTR2,
OSBPL10, FAM120AOS, SRSF4, NDUFB2, ARRB1, GAN, RBM4, VEZT, ZMYND8, MARK2, NAP1L4, RPS11, EIF5, EPB41L5, CMSS1, ERBB3, SLC43A2, SNX29, CLDN4, BCAS3, KPNB1, IL13RA1, FAU, CTDSPL2, LSG1,
ENSA, BICD2, COX8A, MGST1, EPB41, P2RX4, SUPT6H, S100A11, HSCB, TPT1, BCL2, BUD23, RPL38, P4HB, TUBD1, PPP2R5C, TET3, FLNA, MRPL13, UBE2I, MSI2, SPDEF, RHOD, SBNO1, FNBP1,
SLC24A3, HNRNPU, HSPB1, FTH1, CDV3, WIPF1, AVL9, CYB5B, PRRC2C, STC2, CENPB, ARRDC1, ASAP1, ST3GAL3, ENPEP, TTC3, NUP210, SUMO2, SSH2, AP1B1, CADM1, FARP1, EIF3I, RPL23, ABHD18

Down-regulated or lower (498):
LTO1, NDUFAF6, DHDDS, NHSL1, FOCAD, TMEM87A, COG5, EEIG1, ATP6AP1, COPA, DSPP, MYO6, RABL6, BBX, FHIP1A, NALF1, BRCA2, TJP1, RASAL2, PBRM1, DNMBP, MAP3K5, KDM2B, PKP4, BCL9L,
CAMKK2, SRSF10, ELOVL2, LURAP1L, INTS6, DDX17, TBC1D9, H1-10, THOC2, RPRD2, SF3B3, RPS25, AGR2, PTGES3, RUNX1, SYT10, ANKS1B, SCYL1, PPP2R2A, SERPINA3, HIBADH, TAF2, MAGED2, NFIB, TMEM97,
SIDT1, FN1, ZNF703, FANCI, SIN3A, MRTFA, SCFD1, ADAM10, SNX8, NECTIN2, NMD3, NHLRC3, CGGBP1, LNPEP, RBBP8, RHEB, ATP1B1, PBX3, PITRM1, SH3BP5, RPL8, ZNF704, BAZ2A, ANKIB1, SRRM2,
EPHA7, DUSP16, RPS7, ACAD9, ORC3, CEP350, CENPF, PALS1, CCND1, PRKD2, MB21D2, WEE1, NDFIP1, UPF2, HS3ST3A1, SEPTIN9, TULP3, JADE2, THBS1, MAGI3, ZSWIM5, RAP1B, PSPC1, CENPE, RNF11,
SLC39A6, USP3, RAB7A, LPP, BLTP2, ACACA, MBNL3, SLC16A7, SLC20A2, PCNT, SYPL1, SVIL, TMF1, PRKRIP1, PCMT1, STAG2, SMIM44, HMCN1, B2M, PAN3, ACTN4, XRCC5, SCAPER, RAB1A, KPNA2,
RXRA, CALM2, NCKAP5, DNAJC1, DICER1, CDC42SE2, TNRC6A, PIAS1, EIF2AK3, HLCS, ABTB2, ELP2, LNX1, SCAMP2, SYTL2, NDUFS4, SMC4, STX16, STXBP4, SETD2, FOXO3, RASSF8, STARD13, SCCPDH, ARSD,
ANP32B, DCAF7, XRN1, BMPR2, PODXL, MTA3, TMED10, PLXNB2, SEMA3C, UGCG, YWHAB, TPI1, HERC2, PTPRN2, LMNA, SLC35E1, RNF24, ZNF644, SLC1A5, SOX4, DKK1, CUEDC1, RIC8B, RRP1B, ZNF652,
HNRNPLL, MAPKAP1, MYO1E, RNASE3, ZDHHC13, FAM120B, IGFBP5, SULF2, ECPAS, MED12L, SETD5, THADA, STAT1, PTPRF, SCD, MIS18BP1, RPL12, CHD3, NUMA1, NPDC1, PRDX5, AGAP1, PPP4R2, TET2, MACROD2,
UBE2E2, NUP153, AREG, FOXK1, TOP2A, HCFC1, WWOX, NF1, TRIR, PICALM, IQGAP1, MIDEAS, METTL16, TTC19, RBBP4, COPB1, ATP1A4, PLEKHA5, SENP6, BTBD9, ANK3, WNK1, B4GALT1, PRKAR1A, WSB1,
MICU2, UBAC1, PMEPA1, CSE1L, TOPBP1, SPTAN1, CTSB, CELSR2, ZKSCAN1, PLEKHA1, DLC1, TMPO, ATAD2, EDF1, CLDN3, TANC2, ICA1, PPM1H, PEDS1, PUM1, RBM6, BMERB1, PRPF3, WASF2, RAB22A,
PTPN2, CDK19, NOS1AP, HERC1, CLSTN2, ASXL1, COX6C, COLGALT1, RGS3, CUTA, BRCA1, SUCO, TPD52, USP34, SGMS1, DRC8, MKLN1, DHX15, KDM2A, XPO1, MTCH2, DDX6, SMARCC2, MRTFB, SIAH2,
INPP4B, CBX6, TXNDC12, LCOR, COL4A5, SON, TGFB2, CASP8AP2, TTF2, DIDO1, HMGCR, TNRC18, ATP6AP2, SEC63, UBL3, ASH1L, BCLAF1, ERRFI1, ESRP1, TNPO2, MBNL1, ZSWIM6, ITGB4, SLC20A1, UBAP2,
CFH, SAPCD2, EIF4G3, PRKDC, ERBB4, HIF1A, IRS1, VPS13B, RAB21, RPL36, DOK7, NCOA2, TMBIM6, IPO7, NCOA3, EIF3H, TFDP2, CRY1, MAP3K2, RB1, PRR11, BMP7, RMND1, REV1, CCDC125,
CDK5RAP2, EZH2, MROH1, NUDCD1, DSCAM, TAF3, EDC3, MKI67, DDX46, SDCCAG8, SCUBE2, WDR6, MAP7, HMGB1, HIPK1, PHF14, ABAT, RPL37A, PEAK1, TIMP1, PPM1E, SETX, ATRNL1, CKAP5, NUP205,
HS6ST3, PIBF1, FASN, CA4, MED13L, ZNRF3, EIF2AK2, FZR1, PRPSAP1, RALGPS2, HECW2, BAZ2B, FBP1, RPS24, SNX6, KIF4A, RCOR1, BAZ1B, ICE2, RASSF3, LAMP2, DEPDC1B, YWHAZ, CLIC4, ANKS1A,
GATAD2A, SINHCAF, EMP2, CENPP, NIPSNAP2, OGDH, PTPN1, GRN, GOLGA4, PRICKLE2, IREB2, NIPAL2, TNRC6C, HOOK3, KIF20B, ATP6V1E1, KIF11, PHIP, UBE2J2, ECE1, SPRED2, SND1, GREB1, SNX14, TUFT1,
EIF3E, DLG1, TMEM164, LIN9, OS9, SPC24, XXYLT1, GLCCI1, NBPF19, TMEM18, ZNF280D, UBR3, ADGRV1, PPP1R12A, PAFAH1B1, SIPA1L3, SRPK2, PLK2, ABCA12, CBX5, NRIP1, MTSS1, PRC1, TULP4, NOP53,
HACD2, RPL28, TAF1, PCCB, SACK1B, DNAJB1, PSMA7, SQSTM1, GNA14, ANKRD50, FBXL17, BAZ1A, PCED1B, GPRC5A, CD46, TRIM33, LETMD1, GLI3, ZNF638, SYNE2, OXA1L, SMYD3, IFITM3, PIK3R1, RASA2,
RFX7, AHNAK, ANKLE2, JAK2, CYBC1, SKA2, NPRL3, TPR, CDT1, EEA1, IQGAP3, CPSF2, STAM2, ZFTRAF1, HEG1, GLYR1, RPS14, TUBA1B, XRCC2, ARL15, EVL, REV3L, HDHD3, SLC6A14, HSPA5,
SLC25A2, ITPRID2, RSF1, NSD2, ZFC3H1, WDFY3, KCTD3, PARD6B, TFF1, BCL2L1, TK1, APMAP, TAF11, TXNIP, SUPT16H, THRB, TSEN2, DCTN4, PDS5B, RAD18, SNX30, DNMT3A, IFI6

Set: MCF7 PD173074 1ΜM 24H
